Doxorubicin-1.5 uM in DMSO-Rat-Primary rat hepatocytes-0.67d
Rattus norvegicus, Enrichr library DrugMatrix

Set type: genes differentially expressed in rat or human cells and tissues after a compound
Resource: https://ntp.niehs.nih.gov/drugmatrix/

Up-regulated or higher (304):
Osbpl9, Fabp2, Slc19a2, Akr1b15, Gpnmb, Cp, Rsad2, Gclm, Slc17a5, Acaa2, Etnk1, Amfr, Higd2a, Dgat2, Hrg, Ei24, Cops9, Trex1, Rps17, Cib2, Gjb1, Tmem176a, Cib1, Ube2b, Nr0b2,
Mrps30, Adi1, Nop58, Gnmt, Rpl32, Orm1, Mxd4, Odc1, Baat, Cdkn1c, Upb1, Mrps23, Apcs, Cpeb4, Adprs, Acadvl, Creg1, Rpl23, Rab24, Phlda3, Rps7-ps20, Dalrd3, Slc2a9, Slc48a1, Ugt2b15,
Nupr1, Ang, Lamp1, Psme4, Crym, Ldha, Zfp638, Btg2, Arl8b, Tceal9, Cyp1a2, Chst10, Ndufb11, Fbxo9, Selenop, Slc22a18, Atp5mf, Nop53, Aox1, Acad8, Zfp598, C2, Akr1a1, Isg20l1, Pacc1,
Klf4, Alb, Nomo1, Depp1, Fam162a, Apoc1, Anapc11, Clu, Apoa2, Anapc15, Cyp2c11, Pgrmc1, Tnfrsf9, Ccng1, HIST1H4B, Txn1, Sod1, Tmem41a, Tcp11l2, Bag1, Rps19, Wsb2, Ctsl, Clta, Dnajb9,
Kcna2, Ndufa3, Eef1b2, Vegfa, Cmpk1, Smad5, Chmp5, Rida, Sdcbp, Rnasek, Enpp3, Wfdc2, Pnpla2, Cyp4f6, Grn, Asgr2, Serpina3n, Gsta3, LOC100910973, Cdkn1a, Perp, Naxd, Cyb5a, Lyrm1, Plaat3,
Zc3h15-ps3, Timm13, Golga7, Nrbp2, Ogfrl1, C9, Haus4, Isyna1, Abhd2, Hspb8, Cox17, Gstp1, Use1, Btbd10, Akr7a3, Scp2, Rps3a, Mat2b, Ibsp, Ndufb7, Nqo1, Abcc6, Tspan31, Epcam, Lig4,
Rnase4, Slc2a1, Ube2f, Tmem65, Rps8, Hcfc1r1, Eif4a1, Klf6, Slc39a4, Capg, Abcc2, Agt, Serpina3c, Lgals3bp, Tpp1, Vdac3, Lgals8, Cd302, Id2, Atp6v1f, Ppp1r36, Mlec, Eif5, Ap1ar, Rpl12,
Pon1, Bcap31, Ankrd13c, Adh1c, Oser1, Rfk, Pabir1, Plin3, Nr1h3, Enc1, Ppp1r3c, Serping1, Cyp2e1, Ctsf, Nfyb, Stbd1, Gclc, Hmg20b, Ca3, Irf7, Tmem256, Lyplal1, Rps15, Ybx1, Pgk1,
Glul, Mgat4b, Ccni, Slc4a11, Mal2, Map2k5, Hprt1, Ip6k1, Ndrg1, Laptm4b, Mapk6, Sert1, Ahcy, Pts, Serf2, Ddit4l, Araf, Sts, Rps6, Rpl21, Srxn1, Pip4p2, Uqcrh, Eif3h, Glmp,
Plk2, Gusb, Dusp3, Fmnl3, Nit2, Npc2, Glrx3, Cxcl11, Hsbp1, Pgap6, Rnf114, Rpl29, Rnf181, Gabarap, Micos10, Snx2, Pbld1, Popdc2, Cycs, Hspa8, Jkamp, Cnih4, Mcee, Pdlim1, Fetub,
Churc1, Tollip, Mrpl53, Serpina3m, Atp6v1a, Ybx3, Isca2, Itih4, Atp6v0b, Sar1b, Cstb, Sft2d2, Eef2, Ugdh, A2m, Lipc, Ldhd, Phlda1, Secisbp2l, Il10rb, Abcf1, Diaph1, Atp1b1, Rmi1, Mfn2,
Tmem205, Hmga2, Nop10, Krcc1, Gadd45a, Prr14, Sec11c, Rpl39, Rps20, Nfe2l2, Fth1, Ypel3, Retreg1, Cxcl9, Cyp2c6, Sumo3, Apoe, Fat1, Vtn, Cyp3a23-3a1, Atp6v1c1, Skap2, Sdf2l1, Slc35e3, C3,
Atp6ap2, Tgoln2, Carhsp1, Fabp1

Down-regulated or lower (296):
Acadl, Acta1, Acta2, Adipor2, Adora3, Aldoc, Alg5, Anapc5, Apoa1, Arf4, Armc10, Atad3a, Atp5f1a, Atp5f1c, Atp5f1d, Atp5mc1, Atp5mc2, Atp5mc3, Atp5pb, Azi2, Bmp1, Bri3, Bud31, Bzw1, C13h1orf115,
C1h11orf98, C1qbp, Calm2, Camk1, Canx, Cavin3, Ccdc47, Cd14, Cd1d1, Cd63, Cdc42, Cdh1, Cdh17, Cdv3l1, Cfl1, Cldn3, Cnp, Coa5, Col4a1, Comt, Copb2, Copg1, Cr1l, Csrp1, Ctbp1,
Cxcl1, Cxxc5, Cybc1, Cyp26b1, Cyp2c22, Dars1, Ddx54, Dek, Dnase2b, Dram2, Dsp, Dstn, Dync1i2, Dynll1, Ebpl, Echdc1, Egln1, Eif2s2, Eif4e2, Eif4ebp1, Emc10, Erlin1, Esd, Etf1, Exosc4,
Exosc5, Exosc7, F10, Fabp7, Fads1, Fads3, Fam32a, Fam98a, Fbl, Fez2, Fkbp1a, Flna, Fxyd2, G3bp2, Gars1, Gbe1, Gc, Gdi2, Get4, Glod5, Gsta2, Gstm1, Gstt3, Hadh, Hao2,
Hbp1, Hikeshi, Hmgn1, Hnrnpf, Hsd17b6, Hspa5, Hspe1, Ilk, Itih3, Itm2c, Kgd4, Klc1, Pnp, Lars1, Ldhal1, Lhpp, LOC100125365, LOC685548, Lsr, Lurap1l, Lypla2, Map2k1, Mbd3, Mgmt, Mogs,
Mpc1, Mrfap1, Mrpl17, Mrpl27, Mrpl28, Mrpl41, Mrpl42, Mrpl45, Mrps16, Myadm, Myh9, Ncln, Ndufa5, Nedd8, Net1, Cbfb, Ninj1, Nipsnap1, Nipsnap3a, Npm1, Nr2f6, Nsdhl, Nsun2, Nudt16l1, Nudt21,
Nxt1, Ola1, Oxa1l, P4ha2, Pah, Paics, Palm2akap2, Pcbp1, Pdcl3, Pdia3, Pdia5, Pdk1, Pdlim5, Pgam1, Phb2, Pitpnb, Pkp2, Plpp2, Plrg1, Pnrc1, Ppa1, Ppfibp1, Ppp1cc, Ppp2r1b, Prdx1,
Prps1, Psma1, Psma2, Psma4, Psma5, Psma6, Psmb2, Psmb3, Psmb7, Psmc1, Psmc5, Psmd12, Psmd3, Psmd6, Psme1, Pttg1ip, Purb, Pyroxd2, Rab5if, Rack1, Rad23b, Raly, Rarres2, Rbis, Rbm25l1,
Rbp1, Reln, Rexo2, RGD1561181, RGD1563521, RGD1565157, RGD1565889, Rhbdf1, Rhog, Rnf128, Rnf130, Rnh1, Rpl10, Rpl6, Rpp14, Rps10, Rpsa, Rras, Rrp7a, Rsl1d1, S100a16, Samm50, Sdhb, Sec11a, Selenbp1,
Selenof, Selenow, Sephs1, Sf3b2, Shmt2, Sigmar1, Slc16a3, Slc25a3, Slc4a4, Smim7, Snrpb, Snrpel1, Snw1, Snx3, Sod2, Sorbs2, Sparc, Spp2, Sptbn1, Ssr2, Stap2, Stat3, Swi5, Sypl1, Tagln,
Tagln2, Tardbp, Tcp1, Tent2, Tgm2, Timcc, Timm23, Timm8a1, Tjp2, Tln1, Tmed10, Tmed2, Tmed7, Tmed9, Tmem147, Tmem248, Tmem97, Tns1, Tor1a, Tpd52l2, Tpm4, Tpt1, Tram1, Trappc5, Trim28,
Trir, Tspan3, Ttc13, Ttn, Tuba1b, Tubb4b, Tubb5, Uba2, Ube2r2, Ugp2, UGT1A6, Usp5, Vmp1, Vps29, Vps72, Vps9d1, Wbp1l, Wbp2, Wdr1, Wdr18, Wdr83os
